Experiment: POU1F1 MUT MOUSE GSE3129 CREEDSID GENE 1729 UP
Species: Mus musculus (genes given as human orthologs)
Database: ChEA3 benchmark signatures
Content: genes that go up after a single transcription factor is knocked out, knocked down or overexpressed (GEO study)

Genes (285):
CTSL, SLC25A10, HMGCL, CSTB, DCLRE1A, CMBL, HINT1, NDUFS3, TYMP, TCN2, ATP5F1C, ANXA8, ACAA2, LPL, PON1, FURIN, TMEM38B, SPRR1B, H19, PTMS, RDH16, NUDT19, PCDHA12, AK4, TMEM205,
TDO2, RARRES2, HPRT1, UQCRQ, CPS1, FMO5, UQCR11, EPHX2, PCP4L1, GPAM, APOE, NDUFS5, AASS, CYB5B, ARG1, ALDH3A2, TXNRD3, WFDC2, RNF141, GSTK1, COX7B, GCLC, GSTT2, CNN3, FBXO21,
FMO1, ALDH1A1, EPN1, MGST3, ACOX1, CHPT1, DMPK, ETFA, MTARC2, ATP6V0C, SLC37A4, IDH2, NIPSNAP1, SLC35D1, ST6GAL1, CYP26A1, APLP2, HSD17B4, NDUFA9, DMGDH, MT2A, TMEM14C, SLC38A4, PLA2G12A, OTC,
SFT2D1, SLC2A2, HAO2, MAN2A1, MDH2, ABCC3, BSG, ESD, MCFD2, FAH, MRPL30, COX6A1, AOX1, SUCLG1, ACSL1, H3-3B, FMO3, SNX3, NDUFS2, GSTO1, ECI1, SDHD, EI24, PHB2, HADH,
GHR, ADK, RNF10, LLGL2, PGAM1, CRYZ, GLDC, RGS16, TLCD4, NAXE, EPHX1, PCSK6, PXMP2, TST, C12orf57, ETHE1, RRAGC, EHHADH, SSR3, SCP2, HSD17B10, PNKD, UGDH, MED27, DDT,
BRI3, ALDOB, SLC16A7, EIF4A2, SUN2, F2, SOD1, ACO2, REEP6, PCID2, CDO1, HADHB, GNMT, SLC25A20, HPCAL1, SERPINA6, PARK7, GAPDH, SAR1B, CREG1, GSTA3, HSPA9, RAE1, MYLK, CYC1,
ATP5F1A, TPMT, INPP4A, HSPD1, STBD1, STARD10, NDUFA7, LGALS1, APOH, CYB5R3, BHMT2, CISD1, PKLR, BCKDHB, BHMT, LBP, NDUFB5, PSMA6, ST3GAL5, RAB9A, PRDX6, PRDX1, HMGN1, PTP4A1, TXN2,
YWHAG, TIMM13, UGP2, PGK1, PCYOX1, CTSB, UGT1A10, ALAS1, HSPE1, ATOX1, EXOSC7, YBX1, APOC1, FTH1, DNPEP, PLK3, NOMO1, GALK1, CYP2E1, PDHA1, AQP9, NDUFA2, PCBD1, SKP1, ENPP2,
RETREG1, GSTM1, RPL36, ALB, HIBADH, APOA2, ECH1, ADH5, MED22, APOC4, PIPOX, MT1A, ZFP36, GAMT, GSTT1, ATP5PO, AK3, DNAJA3, ALDH7A1, GABARAPL1, F5, DNAAF10, ZWINT, IGFBP1, PGM2,
SLC27A5, LCAT, GSTA4, GSTA2, UQCRC1, SKIC8, UOX, SUCLG2, APP, SMOC1, HEBP1, IL27RA, G6PC1, CHCHD10, SARDH, RBP4, B2M, GSTM2, ORMDL3, GPR12, NDUFB9, MPC2, AHCY, SDHC, SNRPB,
CYB5A, AMY1A, ECE1, HSD17B11, SGTA, AGT, AKR1A1, CYP1A2, PRDX3, INMT, NR1I3, OAT, ALAD, HERPUD1, SDHB, RPS2, CUL4A, GCDH, SLC25A15, NNT, SFXN1, ACTG1, UQCRB, ETFDH, HIGD2A,
ACADM, HMGCS2, IFT88, TRADD, FBP1, ENTPD5, HSD11B1, ECHS1, GSTM3, NDUFV1
